CPC012 MCF7 6H-BRD-K56653679-10.0
Homo sapiens, Enrichr library LINCS L1000 Chem Pert

Set type: genes differentially expressed after treatment with a drug or compound
Resource: https://clue.io/

Up-regulated or higher (97):
AMOT, LOXL1, EN1, HEMK1, C1orf116, CDC45, HSPH1, RGS9, AMZ2, HAVCR1, COMMD8, JPT2, PVR, H2BC4, CD44, ZWILCH, ACSL5, APOE, WASHC4, ADH5, CCND2, IVD, CEP104, ABCD3, CASP5,
BHMT, HTATSF1, DNAH3, FNBP1, HSPG2, SMYD3, FAM149B1, IGHM, CCR9, MBNL1, REG1CP, C11orf71, DMAC2, C5, CCDC68, INKA2, RITA1, AMDHD2, PTK2B, NR4A3, ARHGAP33, FOXC2, ARL6IP1, HSP90B1, GPR22,
HOMER2, BSPRY, ZNF586, IKBKB, PRCP, DYSF, GYG2, NHLRC2, CTSS, TAF1A, DICER1, ZSWIM1, ASRGL1, AURKA, ZNF10, ZXDC, KCNA2, COPZ2, GRN, HNF4G, DTNA, FHL2, RAD50, P4HA2, CCL25,
ELAC2, TBC1D1, ARHGAP35, SH3BP5, MELK, IKBKE, ZXDB, NREP, ASPH, BTD, NOTCH1, ELF5, TFDP2, TRAPPC13, BATF, CHD5, ATOX1, ODR4, UBQLN2, DSG2, IFNA2, SLC27A3

Down-regulated or lower (87):
HOXD10, DSP, DBP, EHBP1, DNAJA2, APOBEC3A, FAM184A, EVX1, COL5A1, CCDC40, CRELD1, PPIA, ATP9A, CUL9, CCDC33, ADO, FBXO11, APMAP, CD3G, ENOPH1, STAT3, TMEM230, ATP2C1, FAM182B, ADAM28,
DNAJB1, GABBR2, ARB2A, CYP1A2, TMCO1, NPY, TUBB6, ZNF451, EYA2, EBP, SYNE2, CREBZF, AURKB, PSMB10, CREBBP, ALDOC, APOBEC3G, CD209, ZNF83, DPM3, ASGR2, CDT1, RLBP1, CBX1, CTSD,
CES2, TMEM97, ERBB3, KBTBD2, SPAG7, CHM, HESX1, CEBPE, APOC4, SFN, QKI, ATP6V0C, AAGAB, HSD17B12, RAC2, TLE6, CYLD, CD4, EPHB3, EPOR, CTDSP2, ZNF821, ATG9A, CALM1, COPS7B,
PSMD2, CSPG4, KAZN, HYAL4, COPB2, GNPAT, AP2S1, ELK4, AGK, BCAM, FKBP4, HDLBP
